Gene set: IFNG
Species: Homo sapiens
Database: Harmonizome dataset LINCS L1000 CMAP CRISPR Knockout Consensus Signatures
Description: interferon, gamma. This gene encodes a member of the type II interferon family. The protein encoded is a soluble cytokine with antiviral, immunoregulatory and anti-tumor properties and is a potent activator of macrophages. Mutations in this gene are associated with aplastic anemia.[provided by RefSeq, Nov 2009] (NCBI Entrez Gene Database, 3458)
Link: https://ncbi.nlm.nih.gov/gene/3458
Set type: gene perturbation
Association: gene-gene associations by differential expression of gene A following perturbation of gene B
Measurement: gene expression by L1000 assay

Increased expression (250):
TSPAN8, ITM2A, CLDN10, TFRC, HNMT, STEAP1, TYRP1, C1orf115, GULP1, ATF3, CHN2, LY75, ISG15, RAPGEF5, DAPK1, SLC7A11, KLK6, ASS1, LGALS13, PEG3, AKR1C3, SERPINB9, CD99, CX3CR1, LPAR1,
RGL1, PIR, HBB, GSTO1, HSD17B2, GPR137B, SLC1A1, GUSBP3, NID2, ADAMTS5, KCNE4, ABHD4, ACTA2, CXCL2, ADAMTS1, AGR2, KYNU, UCHL1, FIS1, CYBRD1, KCNJ2, HPGD, PAPSS2, UXT, CD300A,
TMC5, CLDN8, MME, SCGB2A1, CYBA, SPR, PHLDA2, ABCG2, CCL20, ID2, TXN, PRRG1, IFI44L, PIP, PDE1A, COX7A1, GJA1, CREB3L1, CASP7, IFI27, IL15, ACAT2, AHR, BIRC3, ALCAM,
SPON1, LDB2, FAM30A, IFIT1, CP, RNASE1, SPINK1, SLC44A4, CCP110, ACSL5, SMCO4, EGR2, RAI14, TM4SF1, ZMAT3, TCTA, DKK1, AK4, SELL, TFPI, GPX2, PRPS2, SH3BP4, ADGRG2, SLC26A3,
DEFB1, HSD17B8, PRR5L, STAC, ETNK1, UGT2B28, ADO, C2CD2, NAV3, ADH1C, CADPS2, JAM2, HERPUD1, LMO2, OXTR, LAT2, CD86, CTTN, IFI44, CCL22, FGF1, PFKP, TFDP2, LMCD1, PELO,
DOK5, IL6, CA2, CLIC5, TSC22D1, MRPS30, VNN1, GRB7, SORD, SLC4A4, HLA-F, ZEB2, COX7B, CXCL8, GPA33, ETFB, LIMCH1, DAAM2, MYBPC1, GATA6, SH3GL3, ABHD6, YAP1, FABP1, IFIT3,
RELN, IQGAP2, TCIM, HSPA2, HPGDS, TFPI2, STXBP6, CD83, EPAS1, PPM1H, FXYD3, CRK, IFT25, SYNGR2, JPT1, PSMB8, RTP4, ADRB2, OLFML3, PCK1, PDGFRA, PUDP, TIMM8B, CNIH1, UQCRC2,
MYRF, GCLM, TNFSF4, HOPX, RAMP1, RAB9A, CFAP20, PSMB9, ARL4A, MAGEA3, NPY1R, CXCL12, RMDN1, NOTCH2NLA, KAZN, AP1S2, PRSS12, KLK8, SLIRP, ASPA, GSTZ1, STC1, MOBP, CLIC2, SAR1B,
SNHG32, RBM3, HFE, LY86, HAPLN1, PSMB4, OLFML2A, NOS3, EMX2, HEPH, KCNMB4, IER5, NDUFB1, PLEKHA5, F2RL1, EVI2A, GAL, RPS27L, CHPT1, SLC46A3, PAEP, SLC17A7, MBL2, ITGAE, MX1,
ETNPPL, P4HTM, CDH11, OGFRL1, KLK11, ENPP4, ADAM12, DUSP2, TWIST1, BATF3, IGF2BP3, OLFML1, SF3B5, C1orf54, IRF4, PLCL1, HOXB2, CLNS1A, GMFB, GTF2H2B, TRIM32, LITAF, DNMT3B, TGFBR3, ELOB

Decreased expression (250):
KRT14 CXCL14 CFD NETO2 KRT6A MGP KRT5 CRYBG1 KRT16 CHD7 CKAP4 PDIA3 SERPINB5 SIRT3 AUTS2 PGGHG BAMBI KRT6B CSTA SPRR1B CAST TGFB1 SFRP1 BEX1 VPREB3
AEBP1 PRKAR2B DGS2 LMO3 PKP1 CCDC92 FGFBP1 PAX5 ASAP2 CXCL9 TLE4 FABP4 PSMF1 PRDX2 FBXO11 KANK1 PEG10 MMP1 OSBPL10 RFC5 AGL POLR2D SERPING1 ACTN1 SPRR2B
LCP1 KRT15 TNC PKIA CRCT1 ENTPD6 ISL1 SDC1 FSD1 TARDBP TGFA SFN DDR2 SEL1L3 POSTN LTB MS4A3 PCOLCE2 EIF4G1 FLRT3 HNRNPA3 FBN2 SPRR1A PTK2 TPP1
MAST2 RRBP1 FLNA OS9 YME1L1 MMP2 SLC7A5 GLG1 C1R PAFAH1B1 CS TGFBR2 TIA1 KCNJ15 PLXNA1 GZMK SH3BGRL3 S100A2 CANT1 FUBP1 NOSIP SQLE FBLN1 RBM34 TACC2
ATP2A2 SF3B3 NBPF10 ESYT1 SUN1 HNRNPH3 CLCA2 RAD23B BGN PYGB NUCB1 C1QA MAP2 CACNA2D2 SORBS1 ERP29 KLF5 NAV2 STXBP2 HOMER3 DLX5 RNASE2 TMX4 VWF IVL
DKK3 CHGB PPP1CB HYOU1 BRD4 COL4A3 DACH1 PKM SMARCC2 SCG5 ENAH CX3CL1 IFT57 RNASE3 FUS CAD SMC6 SKIC2 ADIPOQ TIMELESS ARHGEF4 DVL1 HS2ST1 AMMECR1 TSPAN4
PAN2 SYNE2 HSPA13 INA SOBP PLXNA2 TMEM45A EGR1 HIRA TMCC1 FHL1 AKAP8 PPP1R1A SLC47A1 AP3D1 TIMP4 SCD DENND2D STXBP1 S100A8 PI4KA C1QB PLTP PTHLH MBOAT7
SNRPA SLC16A1 TMEM214 CD74 SFTPD SLC35E2B NPEPL1 LTBP1 CD79A SERPINB2 ELANE TSPAN13 LTA4H COL1A2 PLAAT1 NFIC MICALL1 HIP1 C1S ZMIZ1 TCERG1 CRNKL1 PLIN1 ADAM22 DAPK3
DDX11 USP13 PNPLA2 CD9 OGDH PTMS LDOC1 SLC5A6 FAM3C ITGA7 ULK1 S100A12 G6PD CXCL13 RERE ADARB1 H1-0 CXCR4 PTPRA EMP1 PLCB3 CAMTA1 CTSB GANAB CRABP2
ZCCHC14 SOX11 BSG UBE2N SVIL NBL1 THBS4 ZHX2 CDA LTBP2 TAGLN RAB11A SERPINB3 WWP2 ZSWIM8 NSMF NCAM1 SPRR3 CAPZB PLXNB2 FASN JCHAIN CAB39 RTL8C NCAPG2
